Organism: Rattus norvegicus
Source: Enrichr library DrugMatrix
Set type: genes differentially expressed in rat or human cells and tissues after a compound
Resource: https://ntp.niehs.nih.gov/drugmatrix/

Up-regulated or higher (281):
Abcb6 Abi1 Acaa2 Acadm Acads Acta1 Adi1 Akr1c14 Alb Aldh3a2 Anp32a Ap3m1 Apoe Arf4 Arhgap21 Arih1 Arl6ip5 Atp5mc2 Atp5mc3 Atp5po Avpr1a Bri3 Bsg Bzw1 C17h6orf62-ps1
C4bpb Ca3 Calm2 Canx Cavin3 Ccn2 Ccng1 Cd276 Cdc42 Cdh1 Cdkn1a Cept1 Ces1c Cfi Cfl1 Cisd1 Cisd3 Clcc1 Cldn3 Cnn1 Cnn2 Cnp Commd9 Cope Cops9
Copz1 Cox5a Cp Cpb2 Crem Csrp1 Ctbp1 Cttn Cxadr Cyp2c11 Cyp2c22 Cyp51 Dnajc3 Dnase2b Dohh Dsp Dstn Dus1l Dynlt3 Ebp Echs1 Eef1g Eif2s1 Eif3h Eif4a1
Eif5 Epcam Ergic1 Fabp1 Fads1 Fads3 Fam107b Fam111a Fam32a Fat1 Fermt2 Fhl2 Fkbp1a Flna Fth1 Gbe1 Gdi2 Ghdc Glod4 Glod5 Gnai3 Gnb1 Gspt1 Gsta2 Gstm1
Gstp1 Gtf2b Gucy1b2 Gusb Hadhb Hbp1 Hmgcr Hmgcs1 Hmox1 Hnrnpa1 Hnrnpf Hp Hprt1 HSD3B Hsd3b7 Hspa5 Hspb8 Ibsp Ifrd1 Iftap Itgb1bp1 Itm2c Jtb Jup Kdelr1
Klc1 Pnp Kmt5a Lamp2 Litaf Lmcd1 Lsm14a Lyplal1 Macroh2a1 Manba Maob Map2k1 Map2k5 Mapk6 Metap1 Mfn1 Mgst1 Mpc1 Mrps23 Mtor Mvk Nap1l4 Naxd Ndrg1 Nme1
Npm1 Nr0b2 Nsdhl Nsun2 Ola1 Ostf1 P4ha2 P4hb Pacc1 Papolb Pdcd6ip Pdia4 Pdlim5 Pgam1 Pgk1 Pgrmc1 Pgrmc2 Phlda3 Pitpnb Plekhb2 Plrg1 Pls3 Pmm2 Pmvk Pon1
Ppa1 Ppfibp1 Ppm1b Ppp1cb Ppp1r15a Prdx2 Prps1 Psma1 Psma2 Psma5 Psmb3 Psmd2 Psmd4 Psmd5 Psmd6 Psme3 Ptgr1 Pts Rab11b Rab11fip5 Rac1 Rack1 Ran Rbm10 Retsat
Rexo2 Rexo4 Rfc1 RGD1564906 Rheb Rhoa Rnh1 Rpl10 Rpl10a Rpl29 Rpl39 Rps11 Rps17 Rps20 Rps3a Rps8 Rpsa Rraga Sae1 Sec11a Sec11c Sec22b Selenbp1 Septin2 Serp1
Serpina3c Serpina3m Slc19a1 Slc25a3 Slc38a2 Slc39a4 Slc3a2 Smim7 Smpd1 Sms Snapin Snrpd1 Snw1 Sod1 Spcs3 Spon2 Srsf5 Ssr2 Stat3 Suclg1 Sult1e1 Dst Tagln Tagln2 Tars1
Tceal9 Tcp1 Tes Tgoln2 Timm8a1 Tle5 Tmed10 Tmed2 Tmed7 Tmem254 Tmem50a Tnip1 Trir Tsc22d1 Tsn Ttc1 Ttc13 Ttc19 Tubb5 Ubqln1 Uckl1 Ugdh Uso1 Usp18 Usp3
Vps25 Xpo1 Ybx1 Ybx3 Zfp36l1 Zfx

Down-regulated or lower (319):
Ei24, Acadl, Plbd2, Egln1, Rpl6, Il10rb, Pecr, Pigr, Dusp3, Commd8, Reln, Glmp, Rnase4, Auh, Lurap1l, Smox, Tprg1l, Hspe1, Nupr1, Cxxc5, Tpt1, Son, Hsbp1, Psme1, Vdac3,
Dynll1, Nme2, Rad23b, Gstt3, Eif4e2, Taldo1, Tomm22, Cyp1a2, Tln1, Gypc, Fam216a, Lgals3, B3galnt1, Pnrc1, Clu, Hmga2, Rhog, Jun, Srrm2, Wbp2, Upb1, Slc39a8, Nfe2l2, Atad3a, Sdf4,
Lhpp, Creg1, Serbp1, Ephx1, Gpm6a, Ube2r2, Pum3, LOC120101643, Esd, Gc, Tm9sf2, Acta2, Rnls, Ppif, Zfand6, Ints13, Aph1a, Mrps35, Orm1, Mif, Ccz1, Ninj1, Churc1, Osgin1, Lamp1,
Tmem98, Slc7a12, Atp5f1a, Mrps24, Pon2, Rps19, Cyp2c6, Skic8, Vmp1, Pgap6, Agrn, Psmc1, Glul, Tmem256, Cxcl11, Wsb2, Cyp2e1, Rras, Diaph1, Vegfa, Gatad1, Itih4, Serpina3n, Guk1, Hspa8,
Kgd4, Cops6, Ccl2, Rbp1, Cstb, Urah, Perp, Dnaja2, Babam2, Chpt1, Rpl21, Cox7a2l, Eif2d, Net1, Micos10, Hsd17b6, Ubl3, Apoc1, Rbbp7, Prdx1, Nlgn2, Rps10, Depp1, Rhoc, Usp5,
Sypl1, Cidea, Tcea3, Tmem176a, Mrps33, Nipsnap3a, Acaa1b, Snx3, Rps15, Ywhah, Mrps5, Slc2a2, Cuta, C1qbp, Yipf1, Ctdsp1, Inhbe, Psmb10, Rpl12, Manf, Ndufa3, Nudc, Pcbp1, Lamtor2, Erlin1,
Rrp7a, Gpnmb, Hcfc1r1, A2m, Ctsl, Spp2, RGD1561181, Stip1, Tmem128, Rarres2, Mrpl17, Ndufb11, Mrpl53, Pdia3, Fndc3a, Gmppa, Rpl35a, Btf3, Kti12, Llph-ps1, Ndufb8, Apoa2, Gclc, Uqcrh, Cxcl16,
Chd7, C13h1orf115, Fkbp11, Sh3bgr, Rab17, Nptxr, Psmd3, Plaat3, Atp6v1f, Rps7-ps20, Cd302, Tm4sf4, Myadm, Cebpd, Btg2, Sf3b2, Rnf130, Trappc1, Ugp2, Smad5, Banf1, Kcna2, Atp5f1d, Lgals8, Cxcl1,
Slc40a1, Hectd1, RGD1563521, Sorbs2, LOC100910973, Sert1, Akr7a3, Lcn2, Wfdc2, Ctsf, Ebpl, Gchfr, Med25, Ddx6, Ipo4, Fcf1, Aox1, Vtn, Adtrp, Mtx2, Trappc13, Comt, Asgr1, Arl8a, Nrep,
Pttg1ip, Havcr1, Gabarap, Sptbn1, Fcgrt, Nipsnap1, Raly, Polr2g, Rnasek, Akr1a1, Skap2, Top1, Rufy1, Hmgn1, Ccdc28a, Tram1, Tbca, Dgat2, Stt3b, Bcap31, Atp5f1c, Shfl, Abhd2, Dusp2, Rps5,
Rpl23, Larp4b, Sod2, Cyb5a, Ndufs2, Marf1, Ldha, Park7, Fam162a, Selenoh, Mrpl52, Ipo7, Clta, Hand1, Ldhal1, Rnaset2, Pkdcc, Stap2, Vps72, Atp5pb, Dnpep, Nsa2, Ppp1r14a, Eef2, Tubb4b,
Sft2d2, Eif4ebp1, Cdv3l1, Acot13, LOC120102456, Atp5mf, Nedd4, Serping1, Cr1l, Cib1, Atp6v0b, Gadd45gip1, Use1, Prelid1, Xylb, Cdh17, Mat2b, Gpha2, Creld2, Chmp5, Gtf2h5, Psme2, Vps29, Sec24b, S100b,
Ndufb5, Apoa1, Mdh2, Fbxw5, Timm13, Cdipt, Rpl32, Pabir1, Slc6a18, Tsen34, C2, Txn1, Mst1, Tacr1, HIAT1, Npc2, Rab5if, Rnf128, Adora3

Set: Allyl Alcohol-30 uM in DMSO-Rat-Primary rat hepatocytes-1d
